Organism: Rattus norvegicus
Source: Enrichr library DrugMatrix
Set type: genes differentially expressed in rat or human cells and tissues after a compound
Resource: https://ntp.niehs.nih.gov/drugmatrix/

Up-regulated or higher (286):
Abcf2, Acaa2, Acp5, Acta2, Acyp1, Adamtsl2, Adgre5, Adora3, Akr1a1, Ankrd10, Arhgap27, Arpc1b, Atp5mc1, Atp5mc2, Azi2, Bcap31, Bri3, Bst1, C1qa, C1qb, C1qbp, C1qc, C2, Cav1, Cavin1,
Cavin2, Cblb, Ccl5, Ccl6, Cct2, Cd37, Cd53, Cd63, Cdc42, Cdh1, Cdk19, Chchd3, Chd4, Cic, Clec4a3, Clic2, Clic5, Clta, Cmtr1, Cnp, Copa, Coro7, Cotl1, Crtc2, Ctla2a,
Ctsh, Ctss, Ctsz, Cul3, Cxxc5, Cyb561a3, Ddx21, Ddx6, Desi2, Dlc1, Dnase1l3, Dnpep, Dock8, Dstn, Dusp7, Ece1, Eef1b2, Eef1g, Eif3g, Eif3h, Enc1, Esam, Etnk1, Ets1, Ewsr1,
Fabp4, Fam120a, Fcgrt, Fcmr, Fermt3, Fgl2, Fmnl1, Fnbp4, Ggh, Glul, Gmfg, Golga7, Gpnmb, Gpx3, Grn, Gsr, Gsta3, Gstp1, Gstt3, Hmgn3, Hmox1, Hnrnpa1, Hspa8, Id2, Ifngr1,
Il16, Il2rg, Impact, Irf1, Irf2bpl, Irf7, Isyna1, Itgb2, Jchain, Kcnj8, Pnp, Kmt5c, Lamtor2, Laptm4b, Laptm5, Lcp1, LOC100910973, LOC120101643, LOC366772, LOC494529, LOC498277, Lrg1, Lrp1, Ltbp4, Maf,
Map3k12, Mast3, Mau2, Mef2a, Mfge8, Mgp, Msl2, Mxd4, Mycbp2, Myh9, Myo9b, Nap1l1, Ndfip1, Ndufs7, Ngdn, Ninj1, Nisch, Nme2, Nob1, Nop53, Notch1, Npc2, Npm1, Npy, Nudt4,
Oas1k, Ostf1, Pcbp1, Pecr, Pik3cd, Plaat3, Plac8, Plbd1, Plekha1, Pnpla2, Pnrc2, Pold4, Pon2, Ppp1ca, Ppp1r18, Prex1, Psma6, Psmb10, Psmb9, Psmd11, Psme1, Ptcd3, Ptpn11, Ptpn18, Pts,
Qki, Rab5if, Rack1, Rasa3, Rbm3, Rere, Rfc1, RGD1561181, Rnaset2, Rnf130, Rpl10, Rpl10a, Rpl21, Rpl23, Rpl29, Rpl32, Rpl35a, Rps10, Rps17, Rps19, Rps20, Rps3a, Rps5, Rps7-ps20, Rps8,
Rpsa, Rrbp1, RT1-Da, RT1-DMa, RT1-DMb, S100a9, Selenop, Septin1, Serpinb9, Serping1, Sf3b2, Sh2d3c, Sh3bgrl3, Shisa5, Skap2, Slc40a1, Slco2b1, Slpi, Smap2, Smim14, Smpd1, Smpdl3a, Snn, Snrpel1, Snx2,
Snx33, Snx5, Xdh, Sparcl1, Spcs3, Spic, Sptbn1, Srgn, Srrm2, Srsf11, Srsf5, Stat3, Stk38, Stx7, Swi5, Sypl1, Syvn1, Tacr1, Tceal9, Tcf4, Tcf7, Tgoln2, Thada, Timp2, Tln1,
Tmed10, Tmem126a, Tmem176a, Tmem50a, Tmt1a, Tns1, Tpm4, Tpt1, Tram1, Trappc6a, Trex1, Trim28, Trim5, Trrap, Tsc22d4, Tsen34, Tspan3, Tuba1b, Txnip, Ubl3, Unc93b1, Uqcrh, Use1, Vcam1, Vdac2,
Vegfa, Vmp1, Vrk3, Vsir, Wbp1l, Zc3h15-ps3, Zc3h7a, Zcchc7, Zdhhc20, Zfp36l1, Zfp638

Down-regulated or lower (314):
Eif4e2, Ctbp1, Katnbl1, Eif4a1, RGD1564906, Prph, Carhsp1, Slc6a18, Fam117a, Mpp1, Anp32e, Slc16a1, Isca1, Gclm, Shmt2, Ndufb8, C19h1orf198, Inhbe, Rbp1, Med25, Usp2, Mybl2, Rab6a, Vps51, Ppa1,
Capn9, Mta2, Actl6a, Canx, Slc7a7, Atp5mc3, Sod1, Pkd2, S100a4, Churc1, Ndufb11, Rpp30, Zranb3, Prc1, Cd74, Tubb4b, Baat, Cyp1a1, Mmp2, Gins1, Abcb6, Tmed7, Pklr, Fech, Rapsn,
Sstr2, Rgr, Capn15, Emb, Serbp1, Pgap6, Chst10, Urah, Marcks, Orm1, Adra1b, Smco4, Snx3, Lyl1, Calm3, Btg2, Mgat3, RGD1563521, Gpha2, Hk1, Prps1, Gda, Mpst, Atp1a3, Tmem14c,
Rbbp7, Atp6v1c1, Dhrs11, Hrg, Rfc3, Ppie, Selenof, Stx1b, Cndp1, Slc4a1, Vim, Ckap5, Mki67, Ucp2, Med30, Hspe1, Haus4, C9h2orf69, Ccni, Cxcl12, Septin9, Ccnd2, Fxyd2, Lrba, Kcna2,
Cdk1, Stmn1, Furin, Asns, S100b, H2ax, Pck2, Exoc3l4, Csde1, Dynll1, Nxt1, Mat2b, Scn4a, Puf60, Eln, Urod, Hprt1, Dapk1, Slk, Rec114, Asic3, Dhrs1, B3gnt7, Lage3, Fsaf1,
Trak2, Tmcc2, Psmc2, Gypc, Banf1, Rps15, Nptxr, Ibsp, Clns1a, Gss, Alad, Dut, Cpeb4, Ghdc, Cenpt, Khk, Hmgb2, Snrnp27, Dek, Tubb5, Bcas2, Ppp4r3a, Vipr1, Nlgn2, Sparc,
Vamp4, Jun, Ube2b, Rrp7a, Alas2, Rsad2, Slc7a12, Racgap1, G0s2, Paxx, Trir, Exosc2, Hipk1, Stmp1, Gatad2b, Mmp14, Ifrd2, Ptpn7, Gsta2, Tpm2, Ptpn6, Pcna, Wbp2, Gapvd1, Psmd9,
Ccng1, Dohh, Faap24, Map4k3, Arf5, Rps11, Ncapd2, Papss1, Hmbs, Asxl1, Cdkn2c, Ap1ar, Rnf10, Sesn1, Fn3k, Septin5, Ppp1cb, Ca2, Alox15, Rpl12, Dusp2, Flna, Ccna2, Lgals3bp, Cdc45,
Hmga2, Clk3, Hemgn, Tmem256, Minpp1, Tfrc, Myadm, Amfr, Sub1, Memo1, Postn, Tnf, Fen1, Abhd8, Dennd5a, Mkrn1, Cstb, Ypel4, Incenp, Ywhah, Eef1e1, Atosb, Fam174a, Stradb, Cyp1b1,
Tagln, Rexo2, Top1, Fcna, Rai14, Dnajc9, Ppm1a, Spon2, Kmt5a, Ptgds, Ubl4a, Arhgap11a, Cox7b, Rmnd5a, Prg2, Ddx24, Rhoc, Zfand6, LOC685548, Tln2, Kti12, Scmh1, Smox, Mrpl9, Lig1,
LOC120102456, Rrm1, Leng9, Pola2, Ppp1r9b, Xpo7, Hdac1, Hmgn1, Rbm17, Kcnn4, Guk1, Gata1, Gadd45a, Tagln2, Abi3bp, Mrps5, Tcp1, Rpl6, Nedd4l, Copb2, Popdc2, Psma5, Cdr2, Ptpa, Psma2,
Pld2, Prpsap2, Trappc1, Ran, Anapc2, Sert1, Odc1, Pgm2l1, Nfe2, Kifc1, Sh2b1, Fbxo7, Bpgm, Kel, Abcb10, Pcolce, Cks2, Tmpo, Cyb5a, Pabir1, Tprg1l, Serpini2, Usp7, Aif1, Smad5,
Cdca8, Fth1, Atad2, Prdx2, Ncoa3, Gnb1, Prf1, Ybx3, Pip5k1c, Cdc25b, Cmpk1, Timm13, Mtus1, Sdcbp

Gene list: Diethylstilbestrol-280 mg/kg in Corn Oil-Rat-Spleen-5d
